Rna-Sequencing Human Hematopoietic Progenitors GSE97440 1
Mus musculus, Enrichr library RNAseq Automatic GEO Signatures Mouse

Study: GSE97440
Set type: genes differentially expressed between conditions of a GEO RNA-seq study

Up-regulated or higher (250):
Trabd2b, Pmel, Smg9, Zfp771, Pcdhgb6, Zfta, Lactbl1, Zdhhc8, Inka2, Zfp865, Slc25a29, Gna11, 3110009E18Rik, Prr22, Nthl1, Atxn7l2, Cbarp, Ost4, Plekhg5, Dvl1, Slc7a4, Tjp3, Pcdhga3, Tap1, Fam174c,
Pcbp4, Dcaf4, Mks1, Unc80, Arrdc1, Wrap53, Hoxb6, Arhgap33, Tepsin, Ppp1r37, Gps2, Ankrd54, 2300009A05Rik, Fam117a, Fbxl6, Kif5a, Cdk2ap2, Acad8, Ly6a, Prpf40b, Ppp1r16a, Dgat1, Dvl3, Adcy6, Gm10335,
Mus81, 2310011J03Rik, Zfp689, Ubtf, Oaz3, Sppl2b, Rhod, Phlda3, Fbxl15, Flad1, Lgals4, Rpp25l, Akt1s1, Gm45140, Baiap2, Tomm34, Slc22a17, Ccdc40, Dnajc4, Lime1, Rnf215, Fbf1, Acap3, Mrps6, Aspscr1,
Ccdc24, Tmem259, Arhgef1, Tssk4, Rgs14, Ppp1r35, Rfxap, Pou2f2, Fbrs, Gm38393, Trip10, Gstp1, Tmem80, Gfra2, Slc27a3, Cdk10, Eif2ak3, Mfsd12, Vwa7, Marchf9, Tcf3, Zdhhc1, Gm6569, Hcfc1r1, Ocel1,
Angptl3, Prr7, Guca2a, Zfp384, Nckipsd, Nprl2, Trp53i13, Polrmt, Adprs, Cfap410, Hmg20b, Angptl6, Lrrc14, Ly6i, Banp, Cavin1, Sh2b1, Lin7b, Plekhm2, Dok6, Rgs12, Gm14388, Kank3, Scrn2, BC022960,
Xylt2, Dmpk, Klc2, Cbr1, B3gnt6, Casz1, Smpd5, Palm, Znrd2, Arhgef40, Zxda, Dalrd3, Plppr2, Traf1, Nrbp2, Rundc3a, 4930529C04Rik, Cacna1a, Chaf1b, Unk, Lzts3, E030037K01Rik, Mpc2, Med25, Homer3,
Samd1, Rabggta, Abhd6, Fhod1, Scnm1, Bcl2l12, Atat1, Rgl2, Trpm2, Gm5518, Gm15501, Ap5z1, Porcn, Rhoc, Zmat5, Zfhx2, Uros, Irak1bp1, Dync2i1, Zfp598, Lrfn1, Prr14, CAAA01147332.1, Prss36, Dennd1c,
Stac3, Fbxo2, Aqp3, Nckap5l, Gmip, Lmf2, Dus3l, Gstk1, Basp1, Fam161b, Slc12a5, Arfip2, Rfng, Zbtb48, Nudt22, Cntrob, Agpat1, Mypop, Camta2, Rhbdd3, Ccdc141, Sack1h, Ppp1r12c, Mob3b, Cdc42bpg,
Brat1, Dnmt3b, Foxp4, BC029214, Wrap73, Pced1a, Slc33a2, Gpr137, Zcwpw1, Gm10548, Sh3bp1, Bicdl1, Gm28042, Sharpin, Prox2, C730034F03Rik, Alkbh6, Rac3, Slc39a13, Slc36a2, Fgfrl1, Pcgf2, Nyap1, Fam161a, Zfp653,
Ghdc, Scand1, Rtn4r, Gnb1l, Zfp276, Arhgap27, Dhx16, Cebpd, Pon2, Dmwd, Mrgbp, Dusp7, Hdac7, Zfp692, Gtpbp3, Zfp213, Pilrb1, Prickle4, Npff, Hsf1, Mgme1, Trim46, Nr2f6, Gm4707, Dmtn

Down-regulated or lower (250):
1110059E24Rik 9030624G23Rik Abcb7 Abi2 Acsl4 Actr2 Adam10 Angpt1 Ap1s3 Api5 Aqp8 Arl1 Arl5a Arl5b Armcx1 Armcx3 Asah2 Atad1 Atg4a Atp5pb-ps BC003331 Bet1 Bnip3 Bpnt2 Brwd3
C1d Cables1 Camk4 Capza1-ps1 Capza2 Ccdc50 Ccdc80 Cd200r3 Cd226 Cd53 Cdc5l Cep135 Cers6 Chrna1 Cmpk1 Cntd1 Copb1 Copb2 Cops2 Cpeb4 Cr1l Cracd Csde1 Csnk1a1 Ctnnd1
Cul3 Dcaf1 Dcun1d1 Ddx3x Ddx3y Dnaja1 Dnaja2 Dnajb6 Dusp16 Dzip3 Eif3j2 Eif3s6-ps4 Emp1 Enpp4 Erg Eri1 Errfi1 Etnk1 Fam171a1 Fam3c Fbl-ps2 Flrt3 Fosl2 Frmd6 Fuca2
Fundc2 Fut8 Fxr1 Fzd4 Galnt1 Gas2l3 Gbp6 Gdi2 Gm11847 Gm12435 Gm12537 Gm13033 Gm13147 Gm13231 Gm13498 Gm14292 Gm14398 Gm15542 Gm16199 Gm16589 Gm28539 Gm3695 Gm44126 Gm5446 Gm5931
Gm6206 Gm8276 Gm9392 Gmfb Gmps Gng12 Gnpat Golm1 Gorab Gphn Gpkow Gpm6a Gpr146 Gpr155 Gprasp3 Gvin2 Hectd1 Homer1 Homer2 Hspa13 Hycc1 Ift57 Igfbp6 Ighv1-23 Il2ra
Immp1l Impdh2-ps Ipo7 Ipp Itgb1 Itgb2 Itih5 Kcnk6 Kdg4-ps1 Klhl2 Lclat1 Lcorl Dld Leprot Lgr4 Lims1 Lin7c Lrrc57 Lyz2 M6pr Map3k14 Mapk6 Med12l Mettl25 Mex3c
Mfn1 Mllt3 Mospd1 Msantd4 Nabp1 Nipa1 Nipa2 Npl Tec Nrgn Ormdl1 P2ry1 Pafah1b1 Paip2b Palld Pank3 Pde5a Phtf2 Plek Ppm1b Ppp1cb Ppp1r2-ps4 Ppp3cb Ppp6c Prkar2b
Prkci Pstpip2 Ptges3-ps Ptgr3 Purb Rab1a Rab38 Rab8b Rcn1 Rnmt RP23-316L10.2 RP23-457I3.2 Rpl6l Rpl9-ps7 Rps3a2 Rybp Sdcbp Serp1 Sfr1 She Slc17a8 Slc30a5 Slc30a7 Slc31a1 Slc35a1
Slc39a1 Slc39a6 Slc72a1 Slc7a6 Slc8a1 Smarce1-ps1 Smim15 Sms-ps Snx13 Snx25 Sptssa Srp54a Ssh2 Ssr3 Stk17b Strn3 Stx12 Sucla2 Synj2bp Tasp1 Tbl1x Tgm2 Thsd7a Tm9sf3 Tmed10
Tmem167 Tmem168 Tmem170b Tmem176b Tmem68 Tmtc2 Tpp2 Tram1 Trnt1 Ube2v2 Usp38 Usp46 Vamp7 Vbp1 Wdr37 Zbtb41 Zc3h12c Zfp1003 Zfp106 Zfp207 Zfp268 Zfp968-ps Zfp991 Zfp995 Zranb2
